Gene set: GPER knockdown 96h A549
Species: Homo sapiens
Database: Enrichr library L1000 Kinase and GPCR Perturbations
Set type: genes differentially expressed after knockdown, knockout, mutation or overexpression of the named gene
Resource: https://clue.io/

Up-regulated or higher (300):
SLIT1, USP34, GARNL3, CTF1, AMPD2, ZNF224, MTRF1L, PPEF2, ADAMTS20, SLC25A42, VPS53, IQSEC2, RASGRP2, BTRC, RFPL3, RASAL2, MGC4859, RHBDD3, STAM2, SMR3B, NECAP1, SLC25A16, VCX2, MPZ, STXBP5L,
H2AC15, EVX1, ZNF221, ANKRA2, XRCC1, CNKSR2, SLC25A30, ZNF770, MKRN3, CTLA4, RFPL2, BLZF1, GOLGB1, DOCK3, LINC03124, ZNF385D, LINC00328, NEURL1, IDS, LINC01565, CRYBB2P1, UBXN4, PCDHGB6, DISC1, GOLGA1,
SPATA1, ZKSCAN7, ALK, TEX12, EDEM1, BMP3, ANTKMT, PCDHA5, TREX2, TNK2, DNAJC17, SEMA3D, RUSF1, C2CD3, ZNF639, H1-1, TAAR5, PEX16, VPS13B, CTRL, GCKR, KLHL20, ADAM30, RASSF4, PCDH11Y,
MXD4, MEF2D, LCOR, SPSB3, FABP2, PAX8, ABCA12, ZNF223, DSTNP2, AOC2, KIAA0319, DKFZP434C153, SIGLEC8, ARL2BP, RPL35A, IDUA, SLC49A3, SUPT7L, TRADD, VEZT, SZT2, MAPK8IP3, LOC282997, OAZ3, DCAF1,
TMOD2, ATXN3L, RFX3, TAP2, MZF1, CIITA, MAGEB3, SLC24A1, HCFC2, KAZALD1, RAD17, DDR1-DT, SIX5, HTN3, PHKG2, TRMT44, YIPF4, SDK2, MIR622, SCAND2P, CDK7, SYNJ1, TBR1, MAN1A2, PTGER1,
PCDHB6, GALT, KCNV1, IBA57, PDCD1LG2, SP100, PCID2, CACNG5, F2RL3, RXFP3, DOCK9, HAGH, EFNA5, PCDHA10, DNAJB9, SCAPER, TAOK2, CKAP4, SPPL2B, TRIP11, CT55, MAPRE3, PNLIPRP1, SULT1A1, NRDE2,
IL15RA, ZNF821, FLJ11292, PLA2R1, RAB4B, PARP3, TAAR2, PRMT8, APEH, PTENP1, ZNF440, IL26, HTN1, XYLB, PCDH11X, FLJ13224, TRIM48, ZNF614, TERF2IP, H3C6, KIR3DX1, RSRC2, THAP3, TMEM74B, COQ8B,
DHX58, CARD9, NFRKB, MCFD2, FAM106A, CDK5RAP1, CEND1, EML3, SETD4, PRO2012, DOP1A, SLC5A4, PDE6B, SPRED2, BCAP29, CDK5R1, GPR45, PPFIA3, LAMB4, ZNF280A, LOC257152, DHRS12, CFAP410, HESX1, ETV2,
KIFC3, MGC13053, LYRM9, CAPN10, FAM174B, CACNA1G, NACA2, GIPR, NMUR1, ALDOC, DTNB, EZH1, ADAM3A, PPIEL, KIAA0087, MED8, TMEM121, CNGB1, PHF14, CACNA1E, SEMA4F, ITFG1, NBR2, ERICH1, PTH,
ABCD2, GRM6, IAPP, ZNF44, ZBP1, MCF2L2, KDM8, MINAR1, IGH, SIK2, IQSEC3, OGFOD2, SAGE1, FLJ21369, AAK1, GPR162, SCAMP1, RHOT2, PCNX2, NPHP1, CEP164, DPH5, CDKL2, UBXN1, FGD2,
SIM1, DCTN6, SLC12A4, RORB, CCDC57, MROH9, ANKRD55, MYEF2, ARAP1, HTR7P1, CHRNA6, OR3A2, ABCA2, SLC35E1, SEMG2, VENTXP1, FAM13C, GNAT2, NAA40, PHF24, TTTY2, FRMD4B, GDAP1L1, DNAH2, TSR3,
CHML, PFN1, KNL1, MIP, AGFG2, RNF40, DNAJC4, AFF3, RAD21L1, LOC100507164, ACBD4, NAG18, OR2F1, KCNAB3, LOC647070, GPR135, IZUMO4, AKIRIN2-AS1, TUBG2, CAMK2A, OPRM1, PKD2L2, CT62, ABCB6, ABCD1

Down-regulated or lower (300):
ACHE, ACTN2, ADAMTS13, AGRP, AKAP3, AMHR2, AMOT, ANGPT4, APEX2, ARHGAP11A, ARHGAP26, ASCL3, ASF1B, ASIP, ASMTL-AS1, ASPM, ATAD5, ATP12A, AURKA, AVP, BICDL1, BIRC5, BRCA1, BRF1, BTBD7,
BUB1, C1QBP, CA5A, CACNA1S, CACNB1, CAMSAP1, CBL, CBX5, CCDC28B, CCDC33, CCDC82, CCDC85B, CCNA2, CCT5, CDC25C, CDCA8, CDK1, CDK4, CDKL5, CENPF, CENPI, CENPO, CHAF1A, CHAT, CHRNB4,
CLCN1, CNGB3, COX10, COX6A2, CPSF6, CRCP, CTCF, DCLRE1B, DGCR5, DHX34, DNAJC8, DNAJC9, DRD2, DRG2, DRICH1, DUS2, DUSP13B, DYRK1B, E2F1, EDDM3A, EEF1A1, EEF1G, EGR4, EIF1, EIF4E,
ELP4, ELP6, EPCIP, EPM2A, EPPIN, ERCC6L, EXOSC2, EXTL3, FANCA, FBP2, FBXO22, FBXO40, FER1L4, FGF22, FGF23, FHL3, FLJ20712, FMO6P, FOXE3, FOXP3, FRMD8, FSTL4, FUS, FUT5, FZD8,
FZR1, GABRR2, GAPDH, GCGR, GFOD3P, GLRA1, GNL3LP1, GP6, GPR157, GPR31, GPR6, GPX5, GRTP1, GTSE1, GUCA1B, H2AX, HES2, HJURP, HMMR, HNRNPAB, HNRNPD, HNRNPK, HNRNPU, HOXA7, HOXC11,
HRC, HYDIN, ICMT, ID2B, IGF1R, IGHV5-78, IKZF4, JPH2, KCNA4, KCNC3, KCNC4, KCNQ3, KHSRP, KIAA0586, KIF15, KIF18B, KIFC1, KIR2DS5, KLHL25, KRT19P2, KRT37, LAMA1, LIG3, LLGL1, LOC100130741,
LOC100131510, LOC399904, LRAT, MAFK, MAP3K10, MAP7D3, MATN1, MBD2, MBD3, MCMBP, MECR, MIF, MIS18A, MKRN7P, MMACHC, MRM1, MSH6, MTCH2, MTHFR, MYF6, MYL3, MYLK3, MYOZ1, MYOZ3, NAA50,
NASP, NCAPH2, NCBP1, NCLN, NCOR1, NEU2, NEUROD4, NKAIN1, NMRK2, NPFFR1, NRF1, NTSR1, NUP188, NUP50, OPRL1, OR1D2, OR7A17, OTUD7B, P2RX2, PCDHGA11, PCNA, PDLIM7, PGAM2, PKMYT1, PLK4,
POLG, POU3F4, POU6F1, PPP1R3A, PRAMEF10, PRAMEF11, PRAMEF12, PRDM16, PREX2, PSG1, PSG11, PSPN, PTBP1, PTPN21, PURG, PUS7L, RAD51, RBBP9, RBM22, RCC1, RFC4, RGSL1, RNF8, RPA1, RPL22,
RPL27, RPL32, RPL3L, RPL7, RPL7A, RPL9, RPLP0, RPS10, RPS12, RPS18, RPS19, RPS29, RPS3A, RPS4X, RPS9, RPSA, SDC1, SEC14L4, SH3BP1, SLC25A40, SLC66A3, SLC7A5, SMAD9, SMC5, SMG6,
SNRNP25, SNX5, SPACA1, SPDL1, SRRT, SYDE1, SYNJ2, SYNPO2L, SYT2, SZRD1, TAB1, TBCD, TBL1Y, TBX4, TCOF1, TEDC2, TEX13B, TEX28, THAP9, TMLHE, TOP2A, TOP3A, TRAIP, TRDN, TRIP13,
TTK, TUB, TUBGCP2, UBAP2L, UBE2C, UCP3, ULK4, URB2, USP22, USP39, VAC14, VPS33A, VWA7, WDHD1, WRAP53, YY2, ZBTB7A, ZBTB7C, ZCCHC4, ZFP2, ZMYM3, ZNF142, ZNF197, ZNF324B, ZNF484
